Gene set: SIRT1
Species: Homo sapiens
Database: Harmonizome dataset CM4AI KOLF21J CRISPRi Gene Perturbation Atlas
Description: sirtuin 1. This gene encodes a member of the sirtuin family of proteins, homologs to the yeast Sir2 protein. Members of the sirtuin family are characterized by a sirtuin core domain and grouped into four classes. The functions of human sirtuins have not yet been determined; however, yeast sirtuin proteins are known to regulate epigenetic gene silencing and suppress recombination of rDNA. Studies suggest that the human sirtuins may function as intracellular regulatory proteins with mono-ADP-ribosyltransferase activity. The protein encoded by this gene is included in class I of the sirtuin family. Alternative splicing results in multiple transcript variants. [provided by RefSeq, Dec 2008] (NCBI Entrez Gene Database, 23411)
Set type: gene perturbation
Association: gene-gene perturbation associations by differential expression of gene A following perturbation of gene B
Measurement: gene expression by RNA-seq

Increased expression (265):
POU2F3, CERKL, AQP7, C8orf48, MSANTD1, GDPD3, BPIFC, PSORS1C2, ZNF575, A1CF, SMTNL1, SFRP5, CEP295NL, GRIN3A, C1QL2, GCSAML, PPP1R3D, MEIKIN, C17orf113, CD22, CLDN9, GPR78, CATSPERZ, OR4N2, ZC2HC1B,
SLC25A34, HLX, FER1L6, KCTD19, CNTNAP4, OR2A25, TXLNB, ELAVL4, PLIN4, SLC22A16, SLC6A18, SLC46A2, SERPINA12, COL20A1, NPPB, GPR52, PDE6C, TMEM176A, IL5RA, TMEM191B, GDNF, CX3CR1, C8orf74, DLL4, RIMBP3C,
LONRF3, IL2RA, GALR3, THSD1, TTLL8, MOGAT2, PRODH, KCNJ9, ARHGAP36, SLC10A5, ASB14, DIRAS3, NUGGC, ANKRD34A, OTUD6A, THRSP, SP6, SPMIP9, SPATS1, CES4A, YPEL4, ROPN1B, ST6GALNAC1, SPI1, DUSP8,
FRG2C, MLN, APOBEC3H, TMPRSS6, ERVW-1, SLURP2, PRR20G, WASH8P, LINC02268, ANKRD42-DT, ZNF593OS, TUBB8B, H2BW1, DEFB131B, CABCOCO1, CALHM5, RTL9, IQCF1, PROZ, NPIPB9, TMEM235, UROC1, PTP4A1, OR9H1, CD48,
MAG, TRIM60, CLDN2, NKX2-2, OR5H2, CACNA1S, HAPLN2, MYPN, LY6K, MAGIX, HNRNPCL1, GATA6, FRK, RBM44, CELA2A, RASAL3, LEF1, TLR1, COX7A1, OR4D2, CT55, GABRB1, AQP8, FADS6, DEFB107B,
PRR33, CLRN1, HHIPL2, STMND1, OR56B1, OPTC, CACNA2D4, TTC24, PIK3R6, PSORS1C1, PFN4, SPEF1, FCN3, ZMYND10, HSF4, DAW1, CTSS, CD27, GBA3, PRND, MOS, DBX2, TBC1D28, MYH7B, LYZ,
KCNK3, SNTN, ANKRD61, IL10RA, RANBP3L, DBH, CD33, NFE2, ENTPD3, UPK1B, C2CD4B, AMIGO3, URAD, HRCT1, RORC, BTBD16, LRRK2, GSDMA, IRX3, ASCL3, ALDH3B2, ST18, ADAM8, CYP3A43, TGM4,
CALHM1, TNP2, SULT2A1, IL22RA1, GPRC5A, SRD5A2, AHSG, AZU1, NGB, TEX26, ALDH3B1, ZNF837, TEX46, SPATA12, PRRT1, PYCR1, NPIPA2, ACAD9, CDR2, TAB1, DCTN4, CCNB1, LHFPL5, TRAM1, EIF5A,
CDK1, DBF4B, ANAPC7, MX1, UBE2R2, DESI2, MRPL9, IGDCC4, TVP23B, USP5, ZNF155, PAQR9, ZNF471, CD1D, ANXA8, HIBCH, DIPK1B, DRG1, IFNGR1, ARL2, MTG2, MYDGF, DRC8, FBXL15, PCDHA12,
ZNF202, CALR3, CCDC92B, HEATR9, GNAI2, NAGPA, CHKA, TMEM216, MLXIPL, HMOX2, EXD3, SFN, FASTKD4, CMAS, ZFYVE19, IBA57, CCDC117, CD163L1, ZFR2, PDCD11, RP1, JOSD2, MEPCE, SDC2, MIEF1,
FXYD5, UQCC2, MAST2, SLC44A2, BACE2, GLS2, MPDZ, AHCY, TNFRSF10D, TAF6, BRD3OS, PWP2, TCAF1, UBA1, SMARCC1

Decreased expression (138):
STAG3, FHIP2B, LYSMD1, FAM209B, HAP1, CD79B, MEIS1, P2RX7, ODAD1, SLC23A1, RPL3L, CD101, MGAM, CBFA2T3, CRYGB, NR4A2, CNTN6, PTGS2, CD34, CNTFR, OR52A1, RASGRF1, FAM161B, LOC122526780, PATL2,
CFAP157, PDE6G, HTR1B, SYT1, SERPINA10, KLK4, TEKT5, NIBAN3, DRD3, IRGM, QRSL1, SZT2, GSAP, NPIPB5, GABRA3, SIRT1, RAP1GDS1, PYGM, SLC22A31, PAG1, GYPE, SLC12A1, MT1E, CMYA5, IPO7,
EXOC2, ADCY7, KIAA0586, STAMBP, AKT3, GRID2, MBOAT1, L1TD1, EPHA6, KCNJ14, CRYAB, PTGES3L, SEMA3A, MINDY2, TMEM132B, PBX3, FAT3, MYOM1, DPPA4, OTUD7A, TMEM175, FAM89A, RARB, PLEKHA2, FAM193B,
TBL1XR1, PLCB1, G0S2, CUBN, WDSUB1, BCL11A, NRBF2, DCUN1D4, NOL3, POC5, CASP6, ADGRL3, CFAP90, GNA12, HAPLN1, RNF220, TNFRSF1B, BEST2, SLC7A8, PTPN14, NALF1, LSM1, NANOG, LENG8, MAGI2,
NRG3, DDT, ADHFE1, TRIM2, USP54, VCAN, CHRM2, PRPF40B, AIF1, RBMS2, MXRA7, NUDT5, ELN, MCM3, DTNA, WDR12, CACNB2, TNRC18, ZNF688, NGF, IQGAP2, HSDL2, GALE, UBE2E1, COL5A1,
PTBP2, IL20RA, MINDY4, NUBPL, AGMO, TRMT10A, SLC2A14, CLEC2D, DNMT3B, TMEM70, MTRFR, BAZ2A, TLCD4
